Organism: Rattus norvegicus
Source: Enrichr library DrugMatrix
Set type: genes differentially expressed in rat or human cells and tissues after a compound
Resource: https://ntp.niehs.nih.gov/drugmatrix/

Up-regulated or higher (311):
Abcb11, Abhd14b, Abtb2, Acaa1b, Acaa2, Acly, Acox2, Acsm2, Acta2, Adh1c, Agl, Akr1a1, Akr1d1, Akr7a3, Alad, Alb, Anapc2, Ang, Apoa2, Apoa5, Apoe, Arhgef7, Tat, Atf3, Atp5f1a,
Atp5f1d, Atp5mc1, Atp5pb, Atp5po, Azgp1, Bhlhe40, Brd2, Bri3, Bsg, Btf3, Btg2, C13h1orf115, C1qbp, C5h1orf210, C9, Carhsp1, Cavin3, Ccs, Cd14, Cebpa, Ces1e, CES5, Cfl1, Chac1, Cideb,
Cisd3, Clpx, Coa5, Col18a1, Comt, Copa, Copb2, Cops9, Copz1, Cpb2, Cpeb4, Cpped1, Creg1, Csad, Cth, Ctsh, Cuta, Cxxc5, Cyb5a, Cycs, Cyp1a2, Cyp2c11, Cyp2c22, Cyp2c6, Cyp3a18,
Cyp3a23-3a1, Cyp51, Dazap1, Dcxr, Decr1, Degs1, Dhrs1, Dio1, Dnajc3, Dpys, Eef2, Egfr, Ehhadh, Eif4ebp1, Emc3, Enc1, Epcam, Ephx1, Erp29, Ethe1, F10, Fads1, Farsb, Fasn, Fbxw11,
Fdft1, Folr1, Ftcd, G0s2, G6pc1, Gadd45a, Gadd45gip1, Gars1, Gc, Gck, Gda, Glod5, Glul, Glyatl2, Grhpr, Grpel1, Gstm1, Gsta3, Hacl1, Hadh, Hbs1l, Hcfc1r1, Helz2, Herpud1, Hibadh, Hipk1,
Hmg20b, Hprt1, Hspe1, Ier2, Inpp5f, Insig2, Isyna1, Itih3, Jun, Junb, Kdelr1, Khk, Klf6, Klkb1, Kynu, Lage3, Lamtor1, Larp1, Larp4b, Lcat, Ldha, Ldlr, Lman1, LOC120102456, LOC685548,
Lrp1, Lrpprc, Maf, Maf1, Manf, Map3k12, Mcee, Mfsd2a, Mif, Mpst, Mrpl42, Mrps12, Mrps14, Mrps16, Mrps25, Mrps35, Msmo1, Msrb1, Mtarc1, Myh9, Ncln, Ndufa5, Ndufaf8, Ndufb10, Ndufs7,
Nfe2l2, Nherf1, Ninj1, Nipsnap1, Nlgn2, Nme1, Nr0b2, Nr1h4, Nr2f6, Nr3c1, Nsdhl, Nupr1, Oaf, Optn, Orm1, Osgin1, Oxa1l, P2ry2, Pabir1, Pacsin3, Park7, Pck1, Pdlim1, Pemt, Pfkfb1,
Pgam1, Pklr, Plbd2, Plg, Pmvk, Pnrc1, Pold4, Polr2c, Ppa1, Ppdpf, Ppif, Ppm1a, Ppp1ca, Ppp1r3c, Ppp2r1b, Prdx1, Proc, Prodh1, Prodh2, Psma1, Psma2, Psma4, Psmb10, Psmb3, Psmb7,
Psmc5, Psmd11, Psmd3, Psmd4, Psmd9, Ptpa, Pts, Pxmp2, Pxmp4, Rab11b, Rarres2, Rbpms2, Reep6, Retsat, Rex1bd, RGD1561181, RGD1565157, Rmdn3, Rmnd5a, Rnf8, Rock2, Rpl39, Rps15, Rps3a, Sccpdh,
Scp2, Sdf2l1, Sdhb, Sec11a, Selenbp1, Serpina3n, Serpind1, Serping1, Sert1, Shfl, Slc10a1, Slc22a1, Slc22a18, Slc25a25, Slc25a3, Slc25a30, Slc27a2, Slc2a2, Slc39a4, Slc66a2, Sod1, Sorbs2, Spp2, Sqor, Srrm2,
Srsf5, Stap2, Stard10, Steap3, Stmp1, Sult1e1, Sumo3, Tent2, Tmem14c, Tmem205, Tmem53, Tmem97, Tnfaip1, Tnfsf12, Tns1, Tprg1l, Tpt1, Trap1, Trappc1, Tst, Txn1, Txnip, Ube2b, Ugdh, UGT1A6,
Usf2, Uso1, Usp38, Usp5, Vps29, Wbp2, Wdr83os, Zfp36, Zfp36l1, Zfp36l2

Down-regulated or lower (289):
Aadac, Abcb6, Acad8, Acadl, Acadm, Acads, Acadvl, Acsl1, Actl6a, Adora3, Adra2b, Agxt2, Ahcy, Akr1c14, Alcam, Aldh3a2, Aldh6a1, Ankrd13c, Anp32e, Ap2m1, Apcs, Apoa1, Apoc1, Araf, Arl2bp,
Asgr1, Asic3, Atp5mc2, Atp5mc3, Atp5mf, Atp6ap2, Avpr1a, Baat, Babam2, Bckdhb, Bpnt1, Btbd1, Bzw1, C2, C3, C4bpa, C4bpb, Ca3, Calm2, Cand1, Cbs, Ccl6, Cd302, Cd63, Cd74,
Cdc50a, Cdh1, Cdk1, Cdo1, Ceacam1, Cept1, Ces1c, Cfi, Chmp5, Churc1, Cisd1, Cops4, Cops6, Coq9, Cox7b, Cpn1, Cpq, Crot, Csrp1, Ctsf, Cul3, Cxcl12, Cyp2a2, Cyp2e1, Cyp7a1,
Ddc, Dgat2, Dhtkd1, Dnaja2, Dnajc15, Dnajc9, Uox, Dpp4, Dpyd, Dstn, Dus1l, Dusp2, Echdc2, Echs1, Eef1b2, Eif5, Emc10, Enpp2, Enpp3, Ephx2, Erlin1, Fabp1, Fahd2a, Fbxw5, Fcgrt,
Fcna, Fetub, Fgf9, Fth1, Furin, G3bp2, Gamt, Gbe1, Gclm, Gjb1, Gk, Gldc, Gnmt, Gstt3, Haao, Hacd2, Hao2, Havcr1, Hmga2, Hmgn1, Hnrnpm, Hp, Hrg, Hsbp1, Hsd17b10,
Hsd17b2, HSD3B, Hspa5, Hspa8, Hspb3, Iah1, Ibsp, Igfbp3, Il1rap, Inhbe, Ip6k1, Isca2, Itih4, Itm2c, Kdelr2, Ldhal1, Lgals8, Lipc, LOC120101643, Lsm5, Ltap1, Lypla1, Maob, Map2k5, Mgmt,
Mgst1, Mogs, Mrpl28, Mterf4, Myd88, Nae1, Naxd, Ndfip1, Ndufa3, Nedd8, Nme2, Nrep, Nt5e, Pdcd2, Pdia3, Pdia4, Pdia5, Peli1, Perp, Pgap6, Pgk1, Pgrmc1, Phb2, Pigr, Plcg1,
Plk2, Pmpca, Polg2, Pon1, Pon2, Pop5, Ppcs, Prdx4, Prph, Psma5, Psma6, Psmc2, Psme1, Psme2, Pttg1ip, Pum3, Rab11a, Rab29, Ran, Rbbp7, Rbm8a, Rbp1, Rcl1, Reln, Rfk,
Rida, Rnf130, Rnpep, Rpl10, Rpl10a, Rpl12, Rpl23, Rpl32, Rpl35a, Rpl6, Rps10, Rps17, Rps19, Rps6, Rps8, Rpsa, S100a16, Sdc2, Sdcbp, Sec11c, Sec23b, Selenof, Selenop, Selenow, Sephs2,
Serf2, Serp1, Serpina10, Serpina3c, Serpina3m, Sigmar1, Slc16a1, Slco1a1, Snrnp25, Snw1, Sparc, Sptbn1, Srd5a1, Ssr3, Ssx2ip, St3gal6, Stac3, Stat3, Stmn1, Sub1, Sult2a1, Swi5, Sypl1, Tacr1, Tagln2,
Tcp1, Tfam, Tfrc, Timm10, Timm13, Timm23, Timm8a1, Tm9sf2, Tmbim6, Tmed2, Tmed7, Tmem176a, Tmem256, Tmem50a, Tram1, Tsc22d1, Tsen34, Tspan12, Ttn, Txndc12, Tyrobp, Uba2, Ube2l6, Ubl3, Ubqln1,
Ugp2, Ugt2b15, Uqcrc2, Uqcrh, Urod, Use1, Vdac2, Vkorc1, Vps51, Vtn, Wsb2, Zc3h15-ps3, Zdhhc16, Zfand6

Set: Altretamine-40 mg/kg in Corn Oil-Rat-Liver-3d
